Organism: Homo sapiens
Source: Enrichr library LINCS L1000 Chem Pert
Set type: genes differentially expressed after treatment with a drug or compound
Resource: https://clue.io/

Up-regulated or higher (98):
AGR2 AKR1C3 AREG ATP9A BASP1 BAZ2B BCAM BCL2 CALCOCO1 CCN2 CCNG2 CCNL2 CDK5RAP3 CDKN2A CHI3L1 COL4A5 CP CREBL2 CTSA DUSP4 EIF2S3 ENPP4 ERBB2 FABP4 FEZ2
FHL1 FOXO4 FUCA1 GABARAPL1 GAS6 GOLGA8A GOLGA8B GPX3 GSN GSTM2 H2AC6 H2BC5 HBP1 HNMT HSD17B11 IDS IDUA IFITM1 IL7R IRS2 ITGB4 KCNMA1 KRT18 KRT8 KYNU
LAT2 LDOC1 LGALS3BP LGALS8 MAGED1 MAGED2 MAN1C1 MBTPS1 ME3 MEF2C NEAT1 NEU1 OGT OXTR PBXIP1 PCK1 PCMTD2 PDGFD PILRB PINK1 PNRC1 PRSS23 RBKS RGS5 RSRP1
SELENOP SEMA3C SGK1 SH3BGRL SORBS1 SPATA20 ST6GAL1 ST6GALNAC2 SYNM TFF1 TFPI TIMP3 TM4SF1 TNFRSF21 TNNT1 TNS3 TOX TPM2 TPP1 TRIB1 TSC22D1 WDR45 YPEL5

Down-regulated or lower (74):
MKI67, SPINK5, MALL, TUBG1, MYBL2, ARHGDIB, DTL, CCNE2, BTG3, FOXM1, TGFA, AEBP1, VCAN, PLK1, SNRPA1, P4HA2, CALML3, NRN1, MAL, CYP1B1, CD24, CEP55, PCNA, POLE2, MAPKAPK3,
S100A7, S100A9, CA12, H4C3, H2AX, CXCL8, MYBL1, TAGLN2, IGFBP3, TNC, TRD, SNAI2, CSTA, GINS2, CCNA2, CDC25A, LRP4, NCAPH, TMPO, IL1RN, JUN, AURKB, CDC45, CAST, LOC100505650,
COL15A1, MCM10, GINS1, TESC, CXCL14, PLOD2, HIGD1A, RRM1, MLLT11, BNIP3, TUBB2A, WNT5A, SPC25, TMEM45A, CDC6, MMP12, SLC43A3, AQP3, MCM4, AK4, LTF, CCNF, PKP1, KRT5

Gene list: LJP006 PC3 24H-GDC-0941-3.33
